CPC001 HA1E 24H-am 404-10.0
Homo sapiens, Enrichr library LINCS L1000 Chem Pert

Set type: genes differentially expressed after treatment with a drug or compound
Resource: https://clue.io/

Up-regulated or higher (61):
- ZRSR2 (zinc finger CCCH-type, RNA binding motif and serine/arginine rich 2)
- CAPZA2 (capping actin protein of muscle Z-line subunit alpha 2)
- CASKIN2 (CASK interacting protein 2)
- EIF3A (eukaryotic translation initiation factor 3 subunit A)
- PPP2R5A (protein phosphatase 2 regulatory subunit B'alpha)
- IGHM (immunoglobulin heavy constant mu)
- ZP2 (zona pellucida glycoprotein 2)
- FZD9 (frizzled class receptor 9)
- ELP4 (elongator acetyltransferase complex subunit 4)
- POLR1HASP (POLR1H antisense, pseudogene)
- FRS2 (fibroblast growth factor receptor substrate 2)
- LOXL1 (lysyl oxidase like 1)
- GNAQ (G protein subunit alpha q)
- EBNA1BP2 (EBNA1 binding protein 2)
- LOC100499177
- GAPDH (glyceraldehyde-3-phosphate dehydrogenase)
- CLN3 (CLN3 lysosomal/endosomal transmembrane protein, battenin)
- DDX19A (DEAD-box helicase 19A)
- PMAIP1 (phorbol-12-myristate-13-acetate-induced protein 1)
- MARS1 (methionyl-tRNA synthetase 1)
- EHMT1 (euchromatic histone lysine methyltransferase 1)
- CLCN4 (Cl-/H+ antiporter 4)
- ZNF839 (zinc finger protein 839)
- CGREF1 (cell growth regulator with EF-hand domain 1)
- AKAP9 (A-kinase anchoring protein 9)
- B3GALT1 (beta-1,3-galactosyltransferase 1)
- LMX1B (LIM homeobox transcription factor 1 beta)
- NSUN6 (NOP2/Sun RNA methyltransferase 6)
- ABAT (4-aminobutyrate aminotransferase)
- CYP1A2 (cytochrome P450 family 1 subfamily A member 2)
- ZNF821 (zinc finger protein 821)
- ARHGAP28 (Rho GTPase activating protein 28)
- CD81 (CD81 molecule)
- EP300 (EP300 lysine acetyltransferase)
- ZNHIT1 (zinc finger HIT-type containing 1)
- CHRNA2 (cholinergic receptor nicotinic alpha 2 subunit)
- ZNRF4 (zinc and ring finger 4)
- ZPBP (zona pellucida binding protein)
- AKT3 (AKT serine/threonine kinase 3)
- ERLIN1 (ER lipid raft associated 1)
- CCL5 (C-C motif chemokine ligand 5)
- CD33 (CD33 molecule)
- BTG3 (BTG anti-proliferation factor 3)
- NPHP4 (nephrocystin 4)
- PKP3 (plakophilin 3)
- CAPG (capping actin protein, gelsolin like)
- AGFG2 (ArfGAP with FG repeats 2)
- THAP1 (THAP domain containing 1)
- SCCPDH (saccharopine dehydrogenase (putative))
- PTK2B (protein tyrosine kinase 2 beta)
- HSPH1 (heat shock protein family H (Hsp110) member 1)
- NRP2 (neuropilin 2)
- EXOSC5 (exosome component 5)
- TMEM258 (transmembrane protein 258)
- ABCA1 (ATP binding cassette subfamily A member 1)
- PCDH1 (protocadherin 1)
- ALDOB (aldolase, fructose-bisphosphate B)
- CDHR1 (cadherin related family member 1)
- CCDC144A (coiled-coil domain containing 144A)
- ANKRD12 (ankyrin repeat domain 12)
- ENDOU (endonuclease, poly(U) specific)

Down-regulated or lower (39):
- ARHGAP35 (Rho GTPase activating protein 35)
- CORIN (corin, serine peptidase)
- ASMT (acetylserotonin O-methyltransferase)
- CUL9 (cullin 9)
- CDK10 (cyclin dependent kinase 10)
- ABCA5 (ATP binding cassette subfamily A member 5)
- ZWINT (ZW10 interacting kinetochore protein)
- ASB1 (ankyrin repeat and SOCS box containing 1)
- KCTD5 (potassium channel tetramerization domain containing 5)
- STAMBP (STAM binding protein)
- RREB1 (ras responsive element binding protein 1)
- CSNK1G2 (casein kinase 1 gamma 2)
- ZWILCH (zwilch kinetochore protein)
- ATP6V0A2 (ATPase H+ transporting V0 subunit a2)
- NPEPL1 (aminopeptidase like 1)
- ZXDC (ZXD family zinc finger C)
- ZNF814 (zinc finger protein 814)
- RPA1 (replication protein A1)
- REX1BD (required for excision 1-B domain containing)
- ARHGAP1 (Rho GTPase activating protein 1)
- CHKA (choline kinase alpha)
- GGA2 (golgi associated, gamma adaptin ear containing, ARF binding protein 2)
- COPS8 (COP9 signalosome subunit 8)
- CYP3A43 (cytochrome P450 family 3 subfamily A member 43)
- KCND3 (potassium voltage-gated channel subfamily D member 3)
- AP1S2 (adaptor related protein complex 1 subunit sigma 2)
- BTD (biotinidase)
- E2F4 (E2F transcription factor 4)
- DPT (dermatopontin)
- PUM2 (pumilio RNA binding family member 2)
- TCP11L1 (t-complex 11 like 1)
- ATP6V1E1 (ATPase H+ transporting V1 subunit E1)
- DHRS2 (dehydrogenase/reductase 2)
- COPZ2 (coat protein complex I subunit zeta 2)
- NOTCH1 (notch receptor 1)
- CEP57 (centrosomal protein 57)
- CASP1 (caspase 1)
- PRLH (prolactin releasing hormone)
- GJB3 (gap junction protein beta 3)
